# LJP006 BT20 3H-THZ-2-98-01-3.33

Organism: Homo sapiens
Source: Enrichr library LINCS L1000 Chem Pert
Set type: genes differentially expressed after treatment with a drug or compound
Resource: https://clue.io/

Up-regulated or higher (35):
ACTA2, ADH1B, AKR1C3, C7, COL1A1, COL1A2, COL3A1, COL6A2, COL6A3, CXCL12, DCN, DPYSL3, EDNRA, EPCAM, GREM1, HMGCS2, IGFBP3, KCNMA1, LMO3, LUM, MAN1A1, MAP7, MYH11, PDGFRA, PTGDS,
RCN1, SEMA3C, SHC1, SLC26A2, STC1, SYT1, TAGLN, TNS1, TPM2, TSPYL5

Down-regulated or lower (9):
TTC39A, ANXA3, IFIT1, FST, CCND2, GSTM3, IRS2, FGG, CTSG
